N4BP2
Homo sapiens, CM4AI KOLF21J CRISPRi Gene Perturbation Atlas, Harmonizome

Up-regulated genes (218):
A3GALT2, ABCC12, ABO, ACOD1, ACOT1, ACOT8, ACSL5, ADGRF5, AGA, AGO2, AKR7A3, ALG10B, ANGPTL8, AOC1, ARHGAP40, ARL14EPL, ARSI, AS3MT, AWAT2, BAAT, C1QL2, C4orf50, CA9, CBY2, CCDC121,
CCDC17, CCER2, CCL3L3, CD19, CD8B2, CEP295NL, CFAP141, CFAP276, CHAD, CHCHD7, CHRND, CHST5, CIROP, CLXN, COMMD7, COX10, CREB3L3, CRIP2, CSNK2A2IP, CTSW, CXCL13, DCAF12L2, DLX3, DZIP3, EDN1,
EFCAB9, EPCIP, EPHA10, EPHB3, ERFL, ERICH4, F8A2, FADS6, FAM220A, FAM43A, FATE1, FBXO47, FGF21, FGF7, FGF8, FGF9, FIMP1, FMR1NB, FOLR1, FOXP2, FXR2, GALC, GCSAM, GDF6, GFM1,
GJA10, GJD2, GLYATL1B, GNA15, GOLGA8J, GOLGA8N, GPR62, GRIN3B, GRP, H2BC21, H2BW1, H3-5, HMX2, HPCAL4, IGIP, IL31RA, IL36G, IMPG1, ISOC2, JAML, KCNC2, KCNJ2, KCNK3, KIF5A, KLF4,
LCN1, LGALS3BP, LMX1A, LY6G6C, LY6K, MAGEA4, MAGEB3, MAPKAPK5, MCCC2, MCMDC2, METTL1, MFSD6L, MKX, MMP20, MPIG6B, MRFAP1, MS4A4A, MSANTD4, MYL4, NEURL2, NFE2L2, NR4A3, NTHL1, NTRK1, NTSR2,
NUTM2A, NUTM2D, OR11A1, OR11G2, OR1B1, OR7D2, OR8D4, ORM2, OXER1, P2RY6, PADI3, PDE6C, PKP1, PLAAT4, PLCZ1, POR, PPP1R15B, PPP1R3G, PRELP, PRXL2B, PSCA, PTPN1, PUSL1, PXK, RAB17,
RASL11B, RGS22, RHAG, RHOXF2, RHPN2, RIBC1, RNF113B, ROPN1L, RPS16, SAMD9L, SEC14L6, SELPLG, SEPTIN14, SERGEF, SERPINA10, SHD, SHISA3, SKIL, SLC11A1, SLC24A4, SLC2A5, SLC35G6, SLC36A3, SLC44A4, SLC6A19,
SMC3, SMCO3, SMIM40, SNAI2, SPATA22, SPINK4, SPINK6, SST, STAP1, STX11, SULT4A1, TBC1D17, TBC1D28, TCOF1, TEX101, THPO, THTPA, TLR1, TMC3, TMEM119, TMEM140, TMEM218, TMEM238, TMEM80, TPK1,
TRIM29, TRPC5OS, TSPAN13, TTYH3, USP24, VEGFC, XKR3, XPO7, YY2, ZAR1, ZBED6, ZBTB8B, ZCRB1, ZGLP1, ZNF302, ZNF408, ZNF875, ZPBP
